# CPC004 HA1E 6H-primidone-10.0

Organism: Homo sapiens
Source: Enrichr library LINCS L1000 Chem Pert
Set type: genes differentially expressed after treatment with a drug or compound
Resource: https://clue.io/

Up-regulated or higher (44):
- HTR3A (5-hydroxytryptamine receptor 3A)
- GOSR1 (golgi SNAP receptor complex member 1)
- IMPG1 (interphotoreceptor matrix proteoglycan 1)
- XK (X-linked Kx blood group antigen, Kell and VPS13A binding protein)
- DSN1 (DSN1 component of MIS12 kinetochore complex)
- APLNR (apelin receptor)
- INO80B (INO80 complex subunit B)
- BICD2 (BICD cargo adaptor 2)
- CDR2L (cerebellar degeneration related protein 2 like)
- GABRP (gamma-aminobutyric acid type A receptor subunit pi)
- IGF2BP2 (insulin like growth factor 2 mRNA binding protein 2)
- OSBPL7 (oxysterol binding protein like 7)
- ACD (ACD shelterin complex subunit and telomerase recruitment factor)
- DECR2 (2,4-dienoyl-CoA reductase 2)
- KIAA0319L (KIAA0319 like)
- AKAP13 (A-kinase anchoring protein 13)
- CTNNAL1 (catenin alpha like 1)
- UGDH (UDP-glucose 6-dehydrogenase)
- ARFGAP1 (ARF GTPase activating protein 1)
- KAZN (kazrin, periplakin interacting protein)
- CD68 (CD68 molecule)
- TG (thyroglobulin)
- LOC100505650
- FAM149A (family with sequence similarity 149 member A)
- MOG (myelin oligodendrocyte glycoprotein)
- P2RY13 (purinergic receptor P2Y13)
- LDLRAP1 (low density lipoprotein receptor adaptor protein 1)
- ASMT (acetylserotonin O-methyltransferase)
- DNAH9 (dynein axonemal heavy chain 9)
- ECPAS (Ecm29 proteasome adaptor and scaffold)
- FAM149B1 (family with sequence similarity 149 member B1)
- IGHM (immunoglobulin heavy constant mu)
- KAT7 (lysine acetyltransferase 7)
- DDX27 (DEAD-box helicase 27)
- ATP6V0A1 (ATPase H+ transporting V0 subunit a1)
- MPP3 (MAGUK p55 scaffold protein 3)
- RAD50 (RAD50 double strand break repair protein)
- CALY (calcyon neuron specific vesicular protein)
- KHDRBS3 (KH RNA binding domain containing, signal transduction associated 3)
- PLPBP (pyridoxal phosphate binding protein)
- FBXO11 (F-box protein 11)
- PTMA (prothymosin alpha)
- PRY (PTPN13 like Y-linked)
- CAD (carbamoyl-phosphate synthetase 2, aspartate transcarbamylase, and dihydroorotase)

Down-regulated or lower (51):
- CMC2 (C-X9-C motif containing 2)
- KRTAP9-9 (keratin associated protein 9-9)
- ATF7IP (activating transcription factor 7 interacting protein)
- EPS8L2 (EPS8 signaling adaptor L2)
- GJB3 (gap junction protein beta 3)
- PSMD4 (proteasome 26S subunit ubiquitin receptor, non-ATPase 4)
- NALF2 (NALCN channel auxiliary factor 2)
- ARFIP1 (ARF interacting protein 1)
- GRWD1 (glutamate rich WD repeat containing 1)
- BABAM2 (BRISC and BRCA1 A complex member 2)
- GOLGB1 (golgin B1)
- HAVCR1 (hepatitis A virus cellular receptor 1)
- HHEX (hematopoietically expressed homeobox)
- CALCB (calcitonin related polypeptide beta)
- CACNG5 (calcium voltage-gated channel auxiliary subunit gamma 5)
- CRYZ (crystallin zeta)
- ATP6V1E1 (ATPase H+ transporting V1 subunit E1)
- PRB1 (proline rich protein BstNI subfamily 1)
- DIMT1 (DIM1 rRNA methyltransferase and ribosome maturation factor)
- FRZB (frizzled related protein)
- DHRS2 (dehydrogenase/reductase 2)
- GAP43 (growth associated protein 43)
- EDNRB (endothelin receptor type B)
- POU5F1P4 (POU class 5 homeobox 1 pseudogene 4)
- RTF1 (RTF1 homolog, Paf1/RNA polymerase II complex component)
- CHAT (choline O-acetyltransferase)
- ADRA1A (adrenoceptor alpha 1A)
- DPY19L4 (dpy-19 like 4)
- VPS28 (VPS28 subunit of ESCRT-I)
- GOLGA1 (golgin A1)
- ALDH9A1 (aldehyde dehydrogenase 9 family member A1)
- ABHD2 (abhydrolase domain containing 2, acylglycerol lipase)
- HTT (huntingtin)
- RALGDS (ral guanine nucleotide dissociation stimulator)
- CLDN7 (claudin 7)
- ATG3 (autophagy related 3)
- BCR (BCR activator of RhoGEF and GTPase)
- ZNF451 (zinc finger protein 451)
- NPY (neuropeptide Y)
- DTNA (dystrobrevin alpha)
- HSD17B12 (hydroxysteroid 17-beta dehydrogenase 12)
- ABCF3 (ATP binding cassette subfamily F member 3)
- ZNF83 (zinc finger protein 83)
- CCDC33 (coiled-coil domain containing 33)
- COL11A2 (collagen type XI alpha 2 chain)
- CACNG4 (calcium voltage-gated channel auxiliary subunit gamma 4)
- DYRK1B (dual specificity tyrosine phosphorylation regulated kinase 1B)
- DOCK6 (dedicator of cytokinesis 6)
- ATP2B1 (ATPase plasma membrane Ca2+ transporting 1)
- DNAH17 (dynein axonemal heavy chain 17)
- TPGS2 (tubulin polyglutamylase complex subunit 2)
